Organism: Homo sapiens
Source: Enrichr library LINCS L1000 Chem Pert
Set type: genes differentially expressed after treatment with a drug or compound
Resource: https://clue.io/

Up-regulated or higher (74):
FYN, PRR7, STK26, NR4A2, RGS2, PF4, EYA1, ANXA3, RNF11, KRT81, GAS1, G0S2, PSAP, STC1, PERP, TSPAN13, ACTB, SLC1A1, PSPH, PCOLCE2, ARL4C, RAC2, IGFBP1, CA2, AREG,
PPP3CA, MCL1, BTG1, SCML1, GRN, CDA, ACSL1, PDE4B, CLGN, PCK1, IL1B, NOTCH2, TPD52, PCDH9, KLF6, S100A14, ID2, SELL, DNAJC6, ST6GALNAC5, HBB, EREG, MAPKAPK3, POPDC3, SERPINB2,
FLRT3, ENPP2, ARHGAP29, PAPSS1, LTA4H, TPD52L1, GSN, CXCL8, RBP4, MTSS1, SIK1, GRIA2, PTN, PTX3, CDKN1A, TAGLN2, KIF5C, TM4SF1, RUBCNL, F2RL1, PPBP, VDAC1, CSGALNACT1, DNAJC12

Down-regulated or lower (61):
PDLIM1, CILP, RARRES1, RARRES2, KEAP1, COL5A2, COL3A1, PDE8A, NUAK1, RGS5, RORA, CALML4, HSPA8, PDGFRL, HOXA10, CD36, GPI, IGF1, FKBP11, HPGD, JCHAIN, ALDH3A1, FRY, TLCD3A, ABR,
METTL1, GOLGA8A, ZNF91, GATAD1, COL1A1, H4C3, SOBP, SFRP4, CASP3, CTSH, POSTN, ITGB1BP1, AKAP8, THBS2, SFRP1, MSRA, CXCL14, FCGBP, HLA-DQA1, FABP6, FZD10, EFEMP1, PRDX2, SPARCL1, RPS4Y1,
NPEPL1, CNDP2, SMARCC1, UBE3A, GOLGA8B, CLEC2B, DCLK1, ADI1, KIF14, HK2, SERPINF1

Gene list: LJP008 PC3 24H-pracinostat-0.12
